Organism: Homo sapiens
Source: Harmonizome dataset CM4AI KOLF21J CRISPRi Gene Perturbation Atlas
Set type: gene perturbation
Association: gene-gene perturbation associations by differential expression of gene A following perturbation of gene B
Measurement: gene expression by RNA-seq

Increased expression (202):
FAM90A26, IL5RA, CSH1, PAX8, SLC22A13, DMRTC1B, ADAD2, SLC23A3, LYZL6, MYBPC1, TMEM176B, CD14, ALB, TXLNB, VTN, VWA5B2, COLEC10, MS4A4E, ROBO4, BSND, FHL5, BIRC7, GNG13, S100A3, PNOC,
PTCD2, B3GNT8, BHMT2, PRDM13, HMX3, CPSF6, CRH, KCNE2, UBE2U, GCKR, LY6G6F, BSX, GUCY2F, MS4A14, ASPDH, RGPD3, AIPL1, SPATA31H1, ROPN1L, OR2T8, ASB11, SPRR2A, FMOD, TREX2, FOXC1,
GC, OTOS, TMEM271, JAML, OR2I1, ERLN, EXOC1L, ZNF593OS, H4C14, CFAP299, DNAAF6, CFAP97D1, MYL10, TAF15, TLR8, KRABD1, HOXC4, OR2J1, ITK, TMEM95, HDC, MEP1A, APOBEC1, SLC9A3, IFNL2,
ABCA9, CNTN6, GPR85, PNPLA1, TRIP11, EXOC3L4, CDK5R2, PRR4, TPBGL, PRR22, ART1, TCP11X2, NPFFR1, TPSB2, PLET1, ERICH6B, PRM1, RNASE11, DUOX2, CYSLTR1, CXCR6, LRTM2, KCNA6, CT55, FIGNL2,
BRD4, MCIDAS, HTR2A, ODF4, DRD2, LY6G6C, OTP, SERPINB8, FAIM2, FECH, MYADML2, LEUTX, MOBP, TMPPE, HAND2, TSPYL6, B4GALNT1, CLEC9A, NT5DC4, ZNF80, RAB29, PCDHGA2, ZMYND10, DCAF8L2, GH1,
NPC1L1, OPN1LW, IRX1, MAGEC3, APOL3, FAN1, CD80, MGAT1, C5orf46, ADRA1B, MYOZ2, TGM1, R3HDML, USP17L2, PLGLB2, HRG, HOXB3, GPT, RBP3, GPA33, SPAG8, ZC2HC1B, ADGRF5, POU3F2, ZNF415,
WDR93, TOE1, CCDC192, FCRLB, IRAG2, OVOL3, COMMD6, MTX2, CRYZL2P-SEC16B, HNRNPA3, SLC3A1, LCN2, ARHGEF4, TPTE, KIFC3, ABTB2, DPY19L1, CDKL3, MRC2, KRIT1, SEC61G, ACRV1, FBXW12, CDH8, EPHX1,
ZSWIM3, ZNF616, CD46, STX1A, PIKFYVE, NQO1, USP2, GUCA1B, ATRAID, PDCD11, TMX1, FOXO3B, KCNE3, THNSL1, TSPAN11, RPL34, USP6NL, OXSR1, RPL22, TMEM91, PCTP, PARM1, CCDC117, MT1X, ZC3H13,
SLC25A40, NGFR

Decreased expression (110):
ALG11, TRIM54, PABPC1L2B, INHA, CTNNBIP1, MSC, MFSD6L, S100A2, MPV17, CHRNB2, SUPT7L, UBE2S, JMJD1C, C1orf94, BHLHE41, TIPRL, BLTP3B, BCL2L11, SCIN, LHX1, WDR5, TPH1, ZAP70, CSNK2A3, HASPIN,
GAD1, COPS4, GIT1, PRSS22, SPATS1, SLX9, SPMIP3, DUSP8, C8orf74, IMPG1, COX8C, ASB4, OR1C1, GPR180, CUL1, TRIM38, ASB12, OSTF1, CATSPERD, ABCG5, TMPRSS2, OR7D2, RBBP8NL, EFCAB12, SLC38A8,
TMEM150B, CDH10, OR56A3, SCNN1B, GOLGA8K, MYF6, EPX, ANGPTL6, HPX, ADAM29, SDSL, BIN2, S100Z, ANKFN1, RMDN2, MAT2A, ZNF568, SMARCAD1, PCP4L1, RILPL2, SLC44A5, LPGAT1, CALN1, MAEA, ZNF528,
IFT56, ZNF835, KCNJ2, ARTN, RNMT, TIMM29, SYT16, EDRF1, SERTAD1, NFAT5, FBL, RETREG2, SPC24, FABP7, DRC9, PGLYRP1, CCND3, PNPLA6, G0S2, RNF144B, ARHGEF10L, PDP2, LONRF2, RARRES2, TRDMT1,
NUDT11, PDCD6IP, C11orf98, JAG1, AMFR, HDDC3, FGFR3, ANKRD31, DNAH6, DISC1

Gene set: OGDH
oxoglutarate (alpha-ketoglutarate) dehydrogenase (lipoamide). This gene encodes one subunit of the 2-oxoglutarate dehydrogenase complex. This complex catalyzes the overall conversion of 2-oxoglutarate (alpha-ketoglutarate) to succinyl-CoA and CO(2) during the Krebs cycle. The protein is located in the mitochondrial matrix and uses thiamine pyrophosphate as a cofactor. A congenital deficiency in 2-oxoglutarate dehydrogenase activity is believed to lead to hypotonia, metabolic acidosis, and hyperlactatemia. Alternative splicing results in multiple transcript variants encoding distinct isoforms.[provided by RefSeq, Sep 2009] (NCBI Entrez Gene Database, 4967)
